Gene list: Sivelestat (sodium tetrahydrate)_NCI-H2122
Species: Homo sapiens
Database: Harmonizome dataset Tahoe Therapeutics Tahoe 100M Perturbation Atlas
Description: Sivelestat (sodium tetrahydrate) perturbation in NCI-H2122 cell line (Tahoe Therapeutics)
Set type: drug perturbation
Association: gene-drug perturbation associations by differential expression of gene following drug perturbation
Measurement: gene expression by RNA-seq

Increased expression (100):
HSP90B1, HSPA5, HSP90AB1, PGK1, NAMPT, TRIO, NBAS, IGF2BP2, NDRG1, LDHA, CANX, NKD1, NPM1, VIM, RERE, P4HA1, EXOC4, RBM39, SBF2, ENO1, HNRNPA1, PABPC1, UBR5, PTK2, FMNL2,
NAV2, PDE10A, PTEN, DNAJC5, ROBO2, HOOK2, LSAMP, COG5, PCBP2, TBL1XR1, KMT2C, PTMA, COPA, EEF2, KMT2E, EIF4G2, DST, RBPJ, MORF4L2, APP, ZMYM2, TTC17, PDIA6, GBE1, P4HB,
ADAMTS6, PIK3C2A, GFPT1, CALU, IFIT2, ARHGEF12, PTPRJ, CDC73, MDM2, BBS9, ROBO1, ITGA6, ANKRD11, ZNF292, SYT1, LUC7L3, LRBA, RPS6, FMN1, NUP58, MSI2, ACSL3, SETD5, CAMK2D, ADAM10,
HNRNPA2B1, NFIA, NLGN1, DNAJC15, RNF43, KIF16B, ATP11B, LRCH1, PDIA3, DENND4C, MED13L, TPD52, UTRN, EIF2AK3, CERS6, SFPQ, ITCH, KTN1, KDM7A, CALR, PARP8, ZBTB20, GLS2, SLC2A3, GARS1

Decreased expression (100):
ITGA2 LMO7 SAMD4A BACE2 MYO1E LAMB3 SEMA3C ATOSA PDE4D ATP2C2 PLAUR CEACAM6 SVIL ERO1A PITPNC1 KATNBL1 LAMC2 ANTXR2 NR3C1 TM4SF1 CEACAM5 PTPN12 LIMCH1 AKAP13 CEMIP
ANXA2 NPEPPS MACC1 OSMR PHLDB2 SLC7A2 KYNU TJP1 GAPDH RBM47 ABHD17C BZW1 IGFBP3 KCNH8 BASP1 MUC16 TMCC3 VCAN PTPRM GLIS3 HERC4 CDCP1 IGF1R CAPN2 F3
PRDM1 TXNIP PPARD JMJD1C ZNF217 CSGALNACT1 MAST4 RAB11FIP1 SLC6A14 GRAMD2B GRAMD1B FOXO3 PRSS23 GRB10 MYO5C SMURF1 NT5C2 NUFIP2 CP BAZ1A PDE3A CPEB4 ATP1B1 SOX4 CLDN4
BPTF ANXA11 SACK1A SMOC1 SLMAP GCC2 LOC102724023 DENND2C BCL2L1 LGALS3 CDK13 THRB RAB31 STC1 HECTD1 NPC1 GPRC5A PATJ CLIP1 H3-3B ASH1L FOXO1 F11R PAG1 MYO6
